Organism: Homo sapiens
Source: Harmonizome dataset Tahoe Therapeutics Tahoe 100M Perturbation Atlas
Set type: drug perturbation
Association: gene-drug perturbation associations by differential expression of gene following drug perturbation
Measurement: gene expression by RNA-seq

Increased expression (100):
MYH9, MT2A, IGFBP3, AKAP12, INTS6, ERBIN, DST, NAV2, ASPH, AHNAK, PLOD2, SERPINE1, RPS6, NEDD4L, HNRNPA2B1, ZSWIM6, UACA, MKI67, PICALM, MSN, KTN1, ANKRD11, ASAP1, MACF1, GLS2,
HIVEP2, SMURF2, GOLGA4, CENPF, TPM3, TLE4, YBX1, PALM2AKAP2, PPP1R15A, TMSB10, NPM1, SPTAN1, FNIP1, ABTB2, CRIM1, TRIO, BASP1, PRELID2, GOLGB1, SLIT2, CORO1C, PTK2, NSD2, SPTBN1, APLP2,
EEF1A1, HSPH1, MAP4K4, LPP, PDLIM5, HSP90AA1, DYNC1H1, VEGFA, PABPC1, CTBP2, DOCK5, RPLP2, ACTN1, RPL23, SMYD3, BRD2, ATXN1, AGAP1, SMC4, KPNA4, STC2, SH3RF1, PRRC2C, HERC4, HNRNPUL2,
LAMC1, ASH1L, NDRG1, CLIC4, RPL19, TPX2, PKM, ATRX, HSP90AB1, EPB41L2, HSPA8, SAMD4A, MT1X, PPP6R3, DIAPH3, UBE2E2, RPL35A, MAP4, MBNL1, RALY, SMG1, GBE1, WNT5B, CALD1, AFF1

Decreased expression (100):
CD44, NAMPT, SLC12A8, F3, ABI3BP, FN1, CXCL8, HLA-B, GLIS3, NFKBIZ, FTH1, LOC112694756, PHLDB2, OSMR, TNFAIP3, POSTN, ATP13A3, NALF1, TUBB, VDAC1, HEG1, CTSD, TMSB4X, IGFBP5, TXNRD1,
HSPA5, RBMS3, SCD, ADM, ARF4, BZW1, SOD2, TUBA1C, KPNB1, SLC25A36, KLF7, GAPDH, S100A6, SULF1, RHOBTB3, TUBA1B, ANXA1, HLA-C, ARFGEF2, LOX, LDHA, NPEPPS, GOLT1B, AFAP1, ANKRD28,
COLEC10, WDR45B, TANC2, FSTL1, FTL, TMEM41B, TFPI, RNF144B, ERO1A, HLA-E, LMAN1, ARF1, DPYD, OLR1, SEPTIN7, UBA6, CAPZA1, ZEB2, B4GALT5, PJA2, IER3, TMEM178B, HIF1A, PLIN2, CSE1L,
PPME1, ANAPC5, LAMP1, SLC9A8, CMPK1, DLG1, IL1RAP, PGK1, SRP54, PNRC1, TRAM2, TIMP3, POLE3, GNS, ICAM1, TFG, SURF4, DAB2, HSP90B1, NUP155, PSG9, IRF2BP2, SEC24A, IL6, UFM1

Gene set: Pasireotide (acetate)_J82
Pasireotide (acetate) perturbation in J82 cell line (Tahoe Therapeutics)
